# 7d OPZ

Organism: Rattus norvegicus
Source: Enrichr library TG GATES 2020
Set type: genes differentially expressed in rat or human cells and tissues after a compound
Resource: https://toxico.nibiohn.go.jp/english/

Genes (303):
Mtmr7, R3hdm2, Glyctk, Cdt1, Fgf1, Slfn2, Col1a1, Tmem150c, Ccdc77, Kif3c, Slc4a1, Pla2g2d, Ccdc167, Fhit, Gnmt, Ipo4, Oas1a, Fbxo46, Ermp1, Npdc1, Nat8, Mgst2, Clec4f, Mlec, Kifc3,
Ca3, Bcl2l1, Lepr, Slc38a2, Olr59, Gnat3, H1f0, Slc48a1, Cd14, Tkfc, Irak1, S100a6, Pck1, Tsc22d1, Mgat4b, Snx14, Sdf2l1, Rgs10, Gpt, Pklr, Ano10, Dnajc12, Rexo2, Grin2c, Vsig10,
Spin2b, Cpt1a, Ecm1, Asb5, Nol3, Ppp1r14a, Gstp1, Ano7, Id3, Gls2, Mx1, Por, Cyp17a1, Rt1-ec2, Trim36, Slc6a6, Oasl2, Dhdds, SMS-PS, Pdgfrb, Ddx60, Cltb, Lgals9, Cidea, Csrp1,
Ednra, Ugt2b34l1, Tfrc, Raph1, Pxdn, Apol7a, Slc22a8, Aldh3a1, Zwint, Psmd2, Ugdh, Inhba, Fabp5, LOC100910558, Pcp4, Pip4p2, Nnmt, Tmt1b, Fxyd1, Slc10a2, Uggt1, LOC100911506, Eif4ebp3, Gaa, Aass,
Tent5c, Tle3, Psmd14, Stac3, Phlda3, Extl1, Egr1, Abcc3, Akr1b7, MCHM2, Pla2g12a, Cyp1a1, Coq5, Cybb, Cavin3, Impa2, Yipf3, Nqo1, Igfbp1, Aldh1b1, Crybg2, Ptgr1, Ethe1, Nfkbiz, Fmo5,
Ccnd1, Ephx1, Pamr1, Nectin3, Apol9a, RT1-S3, Creg1, Rsad2, Slco1a6, Dhrs1, Crem, Cimap1b, Cklf, Irf7, Rcan2, Gsta3, Cyp1a2, Slfn5, Sowahc, Pter, LOC134484068, Nox4, Col12a1, Gstm2, Gsta4, Ca2,
Slpi, Timp3, Myh7b, Gsr, Bche, Krt79, Gchfr, Fabp4, Akr1d1, Snx10, Cyp3a9, Lox, Anxa7, Ivd, Mx2, Fam89a, Adrm1, Tceal9, H2-q7-ps1, Chmp1b, Eeig2, Ctf1, Bdh2, Sema3c, LOC501038,
Dap, Il13ra2, Ctsd, Abcc8, Pmm1, NUDT10, Acsm2, Dmac2l, Tom1l3, Apbb3, Rpp38, Ca5a, Psmb10, Dennd2a, Nrg1, Gldc, Fasn, Ggt1, Slc16a7, Slc2a5, Mmd2, Stn1, Gstm7, Slc43a1, Sds,
Selenbp1, Acyp2, Cmpk2, Agxt, Slc38a3, Mt2, Reep6, Tcta, Asns, Klf9, Nat8f5, Abcg2, Slc44a4, Cfd, Isg15, Chchd6, Aldh1a1, Mgp, Sez6, Vps52, Scd, Tusc3, Slc6a9, Nceh1, Spp1,
St8sia1, Ifi44, Fads2, Cyp3a23-3a1, Ak4, Prodh1, Mrps33, Bcl6b, Rchy1, Ugt2b7, Rbm15, App, C11h21orf91, Atp5if1, Trim24, Syne2, Phgdh, Gstm4, Cenpk, Slc17a3, Arsb, Ugt2b1, Cyfip2, Hibch, Nudt6,
Glyatl2, Polr3g, Hacd1, Thnsl1, Col1a2, Cd276, Kcnj8, Slc25a13, Lrtm2, Pggt1b, Nap1l1, Cryl1, Apoa4, Aadat, Ier2, GM13377, Tmem184c, Me1, Acp3, Hsd17b6, Khk, Lrp3, Tmem50b, LOC100366216, Gcnt2,
Usp18, Akr7a3, Slfn3, Wfdc2, Tpm2, Abcg5, Msi2, Nrep, Acsl5, Abhd1, Glrx, Psat1, Loxl2, Trim37, Cdkn3, Ptprs, Adh4, Apom, Ifit3, Gjd3, TRBV29, Lgals1, Wee1, Irf9, Colec12,
Cmya5, Aspg
